Set: BRD-K67860401_GSK-3b Inhibitor VIII_HCC515_24.0_h_10.0_um
Species: Homo sapiens
Database: Harmonizome dataset LINCS L1000 CMAP Signatures of Differentially Expressed Genes for Small Molecules
Set type: small molecule perturbation
Association: gene-small molecule associations by differential expression of gene following small molecule perturbation
Measurement: gene expression by L1000 assay

Increased expression (191):
1060P11.3, ADA2, ALDH5A1, ALOX5, AMIGO2, ANXA9, APBB2, ARHGDIB, ARMCX1, ATP11B, AZGP1, BEX4, BLNK, BTG2, BUB1B, C1orf56, CA1, CA2, CASP10, CCR2, CD14, CD200, CD24, CD44, CD74,
CD93, CDC42EP3, CDK14, CFDP1, CHST15, CIAO3, COG7, CORO1A, CPE, CRABP2, CRYBG1, CSTA, CXCL10, CXCL11, CXCR4, DENND1B, DIO1, DIPK1A, DOK5, DPYD, EFHD1, EIF4A1, ENPP2, ERBB4, ESM1,
EXT1, FAM234B, FGL2, FHL1, FHOD3, FILIP1L, FLT1, FRY, FSD1, FUT1, FZD1, GADD45A, GATA6, GJA1, GNA15, GOLGA4, GRB7, GSDMB, GUSBP3, H1-2, H2AC6, H2AZ2, HBB, HBD, HLA-DQA1,
HLA-DQB1, HMGN4, HOXB2, HSPA6, ID4, IFI16, IFNAR1, IGFBP5, INSM1, IRAG2, IRF9, ISOC1, ITGA4, KCTD12, LOC100505650, LPAR6, MAN1A1, MB, MED13L, MEIS2, MPZL2, MSMB, MTERF3, NAT8, NCF2,
NEB, NFE2L3, NOX4, NPIPB3, NR1H2, NREP, NVL, P3H2, PAFAH1B1, PDLIM3, PEG10, PEG3, PI4KA, PIK3CA, PLA2G4A, PLCB1, PLXNB2, PMM2, PNMA8A, PRKACA, PRP4K, PRR15L, PRUNE2, PTGS1, PTP4A3,
PTPRK, PTPRO, PYCARD, RAD21, RAI14, RAPGEF5, RCAN2, RCBTB2, RFTN1, RGCC, RGS5, RIMS3, RNASE6, RNF125, RNH1, RTN1, RTN2, S100A8, S100A9, SCGB1D2, SERPINA1, SERPINF1, SHB, SLC5A3, SLC6A8,
SMPX, SOX11, SPON2, SPRED2, SRGN, SSBP2, ST6GAL1, ST6GALNAC5, STON1, SULF1, SUPV3L1, TBC1D9, TCTA, TFEC, THBS2, TLK2, TMEM158, TMEM35A, TMSB15A, TNFSF10, TNNT1, TPM4, TRIB3, TSPAN7, TYROBP,
UBE2J1, UBE2L6, USP34, VEGFA, VTCN1, WT1, XAF1, XIST, YWHAH, ZBED2, ZFP36, ZFPM2, ZNF331, ZNF395, ZNF83, ZNF91

Decreased expression (144):
ACACB, ITPR3, PIK3R1, CPS1, SLIRP, CHL1, ACLY, BZW1, SRSF7, S100B, TCN1, RPN2, CHMP1B, LAMC2, S100A11, HIGD1A, PLS3, PDGFA, ATP1B3, ANXA5, PPP3CA, CLU, TGFBR2, TNC, FABP5,
CCND1, TNFAIP2, RHOF, PFKP, TFF1, TSPAN8, SLC4A4, CYBA, BDH2, RPS4Y1, ZCCHC24, NPC2, TFF3, MT1F, RPS27L, CDH2, SORBS3, CD99, MARCKSL1, CXCL3, DYNLL1, COL9A3, AGR2, RPL37A, SPINK1,
EIF1AY, NPY, APLP2, HES1, RPL27A, PCM1, MT1M, CHPT1, F3, MCOLN1, S100A2, S100A10, LTF, MUC5AC, NTS, STOM, CCL18, SLC39A8, KLF5, SECISBP2L, EBP, BAG2, PLTP, PRKACB, RCN1,
MFHAS1, TSPAN13, PEBP1, IGF1R, JPT1, CDKN1C, UAP1, SERPINE2, PRKCZ, CBR3, TSC22D4, MT1X, SMAD2, CXCL1, KIF14, TLE3, TESC, CXCL8, ATP6V0E1, CLGN, HOXC6, CD59, RPS26, IFT25, PRSS3,
BUD23, SLPI, SFN, SET, SORD, MSX1, PPIF, FOLR1, BAG1, TOB1, G0S2, PCDH9, TM4SF1, PRSS2, AMFR, BEX3, B4GALT1, ECI2, GOLGA7, PMEPA1, KRT10, CXCL14, ARL6IP1, CSGALNACT1, S100P,
CXCL5, KPNB1, EIF2S3, YBX3, FAM222B, NSMF, HOMER1, HMGA1, CRIP1, DDX3Y, TFPI, TMEM106B, RPS11, TIMP4, STAT3, PDLIM4, TYRP1, IGFBP4, TNFRSF10B
